Efavirenz
Homo sapiens, Enrichr library LINCS L1000 Chem Pert Consensus Sigs

Set type: genes differentially expressed after treatment with a drug or compound
Resource: https://maayanlab.cloud/sigcom-lincs/#/Download

Up-regulated or higher (245):
A2M, ABCE1, ABHD10, ACOX2, ACP2, ACTN1, ACTR2, ADAT1, ADGRL2, ADRB2, AKT3, ALOX5AP, ANK3, ANP32A, ANXA1, APH1A, APLP2, APOBEC3B, APOC1, AR, ATAD2, ATP8A1, AUNIP, AURKB, BAD,
BCAT1, BCLAF1, BMP4, CADM1, CCDC86, CCL5, CCNA2, CCNB1IP1, CCR2, CD1D, CD1E, CD302, CD44, CD69, CD84, CDC42EP3, CELSR1, CHTOP, CKAP4, COL4A5, COL4A6, COPA, CTNND1, CTPS1, CTSW,
CTSZ, CX3CR1, CXCL10, CYP4B1, DCAF10, DCUN1D4, DEPTOR, DHTKD1, DLST, DOCK4, DPAGT1, DPYD, DUSP2, DUT, EFR3A, EIF5A, ELP5, EML4, ENSA, ESR1, EXT1, FAM120A, FANCL, FBXW11, FCER1A,
FCHSD2, FCN1, FEN1, FEZ1, FHL1, FKBP1A, FMO2, FOLR1, FSD1, FYB1, FZD10, FZD2, GBP1, GLIPR1, GNAS, GNLY, GPER1, GPR171, GPR65, GRIA2, GTF2I, GZMA, HAS2, HNMT, HNRNPA0,
HSD17B6, HYOU1, IFI16, IFRD2, IKZF1, IL7R, INPP4B, ITGA4, ITGA8, ITK, KCNK2, KCNMB1, KIF20A, KLHDC3, KLRC3, KRT7, KYNU, LGALS2, LMNB1, LMO4, LMOD1, LTA4H, LTF, MAGEA4, MAP3K5,
MCM10, MCM3, MEIS2, MEST, METRN, MMP8, MNDA, MPPED2, MRPS2, MRTO4, MSL1, MTRR, MYBL1, NAA15, NCAM1, NELL2, NETO2, NIT1, NME1, NME4, NME6, NOTCH2, NR2F1, NREP, NVL,
OLR1, ORC1, PACSIN3, PAFAH1B1, PAK1, PARP8, PBX1, PCP4, PDE4A, PDE8B, PDP1, PDZRN3, PEA15, PHB2, PLAT, PLCB1, PLEKHA1, PMM2, PNKP, PON3, PPA2, PPID, PREPL, PRF1, PRKACB,
PRKCA, PRMT1, PRPF4, PSIP1, RAB5C, RAD1, RAD23A, RAD23B, RAD51AP1, RFC3, RHOBTB1, RHOBTB3, RNF130, RPRD1A, RPS6KC1, RRM2, RRS1, RSL1D1, RTN1, SAMHD1, SERBP1, SFTPA2, SFTPB, SIDT1, SINHCAF,
SLC47A1, SMC2, SNRPB, SOCS2, SORBS2, SORL1, SOX11, SPEN, SRC, SRP72, SRPRA, SRSF1, STAT3, STON1, STUB1, SULF1, SUSD5, SVIL, TAF15, TAGLN2, TARBP1, TCEAL2, TEAD4, TGM2, TLN1,
TMEM158, TMSB15A, TNFRSF21, TNFSF4, TOP2A, TOR1A, TPI1, TPM4, TRAT1, UBE2G2, UBE2J1, UBE3B, UNG, USP21, USP34, VANGL1, VLDLR, WWTR1, YME1L1, ZNF22

Down-regulated or lower (248):
ABHD2, ABHD3, ABLIM1, ACAT2, ADD3, ADGRG2, ADIRF, ADM, ADRA2A, AGT, AKR1B10, AKR1C1, AKR1C2, ALDOC, ANGPTL2, ANK2, AOC1, AQP1, AQP3, AREG, ARL6IP1, ASPN, ASS1, ASXL2, BAMBI,
BPIFA1, C1S, C3, CA12, CALCA, CARMIL1, CD209, CDC20, CDH1, CDKN1A, CEACAM5, CEACAM6, CEMIP2, CFB, CFD, CFH, CH25H, CHPF, CLEC3B, CLTB, COL5A2, COMP, COQ10B, COX7A1, CPE,
CPT1A, CRISPLD2, CRNN, CRYAB, CSTB, CTSK, CTSL, CTSV, CXCL1, CXCL14, CXCL2, CXCL3, CXCL8, CYB5R1, CYP26B1, CYP3A5, CYP51A1, DAXX, DBI, DDAH2, DDIT3, DDIT4, DEFB1, DHCR24, DHCR7,
DMBT1, DNAJB1, DPEP1, DPT, DSG3, DUSP5, ECM1, EMP1, EVA1B, EZR, F13A1, F3, FABP5, FBLN2, FCGBP, FDFT1, FGFBP1, FN1, FOXO1, FTH1, GCH1, GDF15, GJA1, GMDS, GNAI1,
GPRC5B, GPX2, GSTP1, HMGCR, HMGCS1, HSD17B7, HSPA1A, HSPA2, ICAM2, IDI1, IFI27, IFI6, IFITM1, IGFBP4, IGFBP5, IL1RN, INSIG1, IP6K2, ISG15, KIF14, KIF1A, KRT17, KRT19, KRT20, KRT6A,
KRT6B, LAMA2, LAMP1, LASP1, LGALS4, LPAR2, LSM5, LY6D, MAB21L2, MAFB, MAGED2, MFAP4, MMD, MMP1, MMP3, MSMO1, MT1E, MT1F, MT1G, MT1H, MT1HL1, MT1M, MT1X, MTCL1, MXRA5,
MXRA8, NEU1, NMB, NPC2, NPTX2, NRN1, OLFML2B, OLFML3, OPHN1, PCDH17, PDCD4, PFKFB3, PI3, PLA1A, PLA2G2A, PLAAT3, PLIN2, PPARG, PPL, PRKCH, PROM1, PRSS3, PTPRE, QPRT, RAB20,
RAMP1, RARRES2, RASSF2, RBM34, RBM47, RBM6, RBP1, RDH11, REG1A, RELB, RGL1, RNASE1, RPS27L, RRAGC, RRAGD, S100A14, S100A2, S100A8, S100A9, SASH1, SAT1, SCD, SEL1L3, SELENOP, SERPINB5,
SERPINE2, SERPING1, SERPINI1, SFN, SFRP4, SLC2A1, SLC30A1, SLC75A1, SOD2, SPINK1, SPRR1A, SPRR1B, SPRR2B, SQSTM1, STAB1, STK39, SULT1C2, SVEP1, SWAP70, SYBU, TBC1D16, TCN1, TF, TFF3, TFPI,
THBS2, THBS4, TIMM22, TM4SF4, TMBIM1, TMEM100, TMEM176A, TMEM176B, TMEM41B, TMT1A, TNFAIP6, TPST2, TRIM29, TRIM8, TSC22D3, TSPAN13, TSPAN3, TSPAN8, UCHL1, UFM1, VAMP8, VAT1, ZNF423
